Set: Neratinib (maleate)_C32
Species: Homo sapiens
Database: Harmonizome dataset Tahoe Therapeutics Tahoe 100M Perturbation Atlas
Description: Neratinib (maleate) perturbation in C32 cell line (Tahoe Therapeutics)
Set type: drug perturbation
Association: gene-drug perturbation associations by differential expression of gene following drug perturbation
Measurement: gene expression by RNA-seq

Increased expression (100):
SCD, HIVEP3, FN1, ASPH, PRELID2, MDGA2, LMNA, MT2A, DST, NAV1, AKAP12, ICAM1, TIMP3, SERPINE2, SETBP1, MYH9, EXOC4, ANK2, PLEC, ENO1, APP, PYGB, HSP90AA1, PPFIA4, LRMDA,
ITGA3, FMN1, HSP90AB1, LDHA, SPTBN1, HMGA1, IGFBP3, ACSL3, ATP2B4, WARS1, ACTN1, AHNAK, RAD51B, RNF213, PALM2AKAP2, SEPTIN9, PPFIBP1, SMYD3, KLF7, SOX13, NFE2L1, ITPR1, ZMIZ1, ANXA2, FMNL2,
S100A6, MACF1, AKT3, UBASH3B, SFTPA2, YWHAH, VIM, TM4SF1, PCBP2, PARD3B, NPC1, COL19A1, EEF2, MYOF, MCL1, UTRN, FLNA, CHCHD3, TSC22D1, RASA3, AFDN, ZYX, UACA, ARHGAP5, CAPN2,
NBEA, MTHFD1L, ARHGEF2, TRIO, PTPRG, CDC42BPA, DYNC1H1, ANO6, ENO2, MMP14, RPL3, MAP1B, PHC2, ATF4, YWHAZ, TPM3, RHOB, ST3GAL1, CD44, WWTR1, PLAT, PDLIM5, CELSR1, ACSS2, SIPA1L1

Decreased expression (100):
- GAPDH (glyceraldehyde-3-phosphate dehydrogenase)
- HSPA5 (heat shock protein family A (Hsp70) member 5)
- DCT (dopachrome tautomerase)
- HSP90B1 (heat shock protein 90 beta family member 1)
- PDIA3 (protein disulfide isomerase family A member 3)
- VGF (VGF nerve growth factor inducible)
- PRKRIP1 (PRKR interacting protein 1)
- GPC6 (glypican 6)
- WSB1 (WD repeat and SOCS box containing 1)
- CALU (calumenin)
- MKLN1 (muskelin 1)
- MDM2 (MDM2 proto-oncogene)
- NLGN1 (neuroligin 1)
- RBPJ (recombination signal binding protein for immunoglobulin kappa J region)
- NAMPT (nicotinamide phosphoribosyltransferase)
- GDF15 (growth differentiation factor 15)
- P4HB (prolyl 4-hydroxylase subunit beta)
- HLA-B (major histocompatibility complex, class I, B)
- TANC2 (tetratricopeptide repeat, ankyrin repeat and coiled-coil containing 2)
- COPA (coat protein complex I subunit alpha)
- RUNX1 (RUNX family transcription factor 1)
- HMCN1 (hemicentin 1)
- WDR45B (WD repeat domain 45B)
- RBMS3 (RNA binding motif single stranded interacting protein 3)
- EXT1 (exostosin glycosyltransferase 1)
- FYN (FYN proto-oncogene, Src family tyrosine kinase)
- GOLGA4 (golgin A4)
- MMP16 (matrix metallopeptidase 16)
- CNOT2 (CCR4-NOT transcription complex subunit 2)
- SCFD2 (sec1 family domain containing 2)
- PABPC1 (poly(A) binding protein cytoplasmic 1)
- OXR1 (oxidation resistance 1)
- TMEM123 (transmembrane protein 123)
- CDC73 (cell division cycle 73)
- NUP58 (nucleoporin 58)
- PTGS2 (prostaglandin-endoperoxide synthase 2)
- PDIA4 (protein disulfide isomerase family A member 4)
- INPP4B (inositol polyphosphate-4-phosphatase type II B)
- ZNF292 (zinc finger protein 292)
- HELZ (helicase with zinc finger)
- IER3 (immediate early response 3)
- CENPF (centromere protein F)
- GHR (growth hormone receptor)
- PLA2G4A (phospholipase A2 group IVA)
- S100A9 (S100 calcium binding protein A9)
- PTTG1IP (PTTG1 interacting protein)
- KMT2E (lysine methyltransferase 2E (inactive))
- MAGI2 (membrane associated guanylate kinase, WW and PDZ domain containing 2)
- NBAS (NBAS subunit of NRZ tethering complex)
- REV3L (REV3 like, DNA directed polymerase zeta catalytic subunit)
- PTCHD4 (patched domain containing 4)
- SEC24A (SEC24 homolog A, COPII component)
- KHDRBS1 (KH RNA binding domain containing, signal transduction associated 1)
- PDE10A (phosphodiesterase 10A)
- PTMA (prothymosin alpha)
- KDM2A (lysine demethylase 2A)
- RLF (RLF zinc finger)
- FRMD4A (FERM domain containing 4A)
- NT5C3A (5'-nucleotidase, cytosolic IIIA)
- PLCB1 (phospholipase C beta 1)
- ZC3H7A (zinc finger CCCH-type containing 7A)
- ARPC2 (actin related protein 2/3 complex subunit 2)
- MTPN (myotrophin)
- SOX5 (SRY-box transcription factor 5)
- POLR2A (RNA polymerase II subunit A)
- CD109 (CD109 molecule)
- RAB7A (RAB7A, member RAS oncogene family)
- SSH1 (slingshot protein phosphatase 1)
- FOXJ3 (forkhead box J3)
- SEC31A (SEC31 homolog A, COPII component)
- HILPDA (hypoxia inducible lipid droplet associated)
- TMEM263 (transmembrane protein 263)
- NUCKS1 (nuclear casein kinase and cyclin dependent kinase substrate 1)
- CEMIP (cell migration inducing hyaluronidase 1)
- CHSY1 (chondroitin sulfate synthase 1)
- PHF21A (PHD finger protein 21A)
- P4HA1 (prolyl 4-hydroxylase subunit alpha 1)
- ANK3 (ankyrin 3)
- NRCAM (neuronal cell adhesion molecule)
- UBR5 (ubiquitin protein ligase E3 component n-recognin 5)
- POM121 (POM121 transmembrane nucleoporin)
- RHEB (Ras homolog, mTORC1 binding)
- FUS (FUS DNA/RNA binding protein)
- LSAMP (limbic system associated membrane protein)
- VDAC1 (voltage dependent anion channel 1)
- CTSD (cathepsin D)
- PNPLA8 (patatin like domain 8, phospholipase A2)
- RPL35A (ribosomal protein L35a)
- PTPN12 (protein tyrosine phosphatase non-receptor type 12)
- PAFAH1B1 (platelet activating factor acetylhydrolase 1b regulatory subunit 1)
- CALR (calreticulin)
- TFG (trafficking from ER to golgi regulator)
- AGMO (alkylglycerol monooxygenase)
- RPLP1 (ribosomal protein lateral stalk subunit P1)
- RAB1A (RAB1A, member RAS oncogene family)
- NPR2 (natriuretic peptide receptor 2)
- RPS6 (ribosomal protein S6)
- AHR (aryl hydrocarbon receptor)
- ZDHHC20 (zDHHC palmitoyltransferase 20)
- ERO1A (endoplasmic reticulum oxidoreductase 1 alpha)
